Impact Zfand3 Whole-Genome Gbm GSE138618 1
Homo sapiens, Enrichr library RNAseq Automatic GEO Signatures Human

Study: GSE138618
Set type: genes differentially expressed between conditions of a GEO RNA-seq study

Up-regulated or higher (250):
ABAT, AC024560.3, AC109631.1, ACAP3, ACBD7, ADAMTS18, ADCYAP1R1, ADD3, ADGRG6, AKNAD1, AL589743.1, APOL4, ART3, ATP1A4, ATP1B2, ATP8B2, B3GALT5, BEST3, BTBD17, C10orf95, C16orf89, C1orf115, C1orf54, C1QL1, C3orf70,
CA14, CABP7, CACNG8, CAMK1D, CARMIL1, CBFA2T2, CCDC136, CCDC177, CCDC74B, CCDC80, CDH5, CDHR3, CDK18, CDKN2C, CDR1, CECR2, CENPA, CERKL, CGNL1, CHADL, CHCHD7, CHN2, CHRNA1, CISH, CLLU1,
COL23A1, COL26A1, CREB3L1, CRHR1, CROCCP3, CTRL, CTSZ, CYP4F24P, DCX, DLL3, DOCK6, DSCAM, DUOX1, DUSP26, DUSP8P5, E2F2, EBF2, EIF4EBP2, ELMO1, EMID1, ESPL1, EVL, EYS, FAM181B, FAM182B,
FAM227A, FAM78B, FAT3, FGD6, FGFR2, FHDC1, FOXO6, FREM1, GAS2, GDPD3, GFUS, GLCCI1, GOLGA2P7, GOLGA6L10, GPM6A, GPR88, GRIK1, GRM2, HES6, HLA-DQA1, HRK, ID3, IGFBPL1, ILDR2, JPH4,
KCNA2, KCNC1, KCNH3, KCNK3, KIAA1328, KIAA1614, KIF21A, KLHDC8A, KLRC3, KLRC4-KLRK1, LGR5, LINGO3, LLNLF-176F2.1, LMO1, LMTK1, LMTK3, LRRC17, LRRC19, MAP3K7CL, MATN2, MCUB, MFAP4, MGAT4A, MGP, MMD,
MMP28, MOB3B, MPP2, MPRIP, MRAP2, MTUS1, MXD3, MXD4, MXRA8, MYCL, MYO5C, MYT1, NAV2, NBPF1, NBPF14, NECAB1, NEURL1B, NEUROD1, NEUROD2, NEUROD4, NHSL2, NKX3-2, NLRP12, NR2F1, NREP,
NSUN5P1, NTF3, NXPH3, PAIP2B, PAK6, PAN3, PARD3B, PCSK1, PDE1C, PDE4DIP, PEAK3, PER2, PFN1P2, PHACTR1, PHKG1, PIK3R2, PKNOX2, PLA2G12A, PLCE1, PLEKHA6, POM121L9P, PPFIBP2, PPP1R12B, PPP1R1B, PRCP,
PRKCG, PTCHD1, PTGES3L-AARSD1, RADIL, RANBP3L, RCOR2, RFTN2, RGL4, RGR, RIMBP2, RNASEH2C, RP11-345P4.6, RP11-467J12.4, RP11-795F19.5, S100A1, SAMD10, SAP25, SCML2, SCN3A, SEPTIN8, SESN3, SETD5, SGCA, SHD, SLC24A4,
SLC27A3, SLC4A4, SLC6A11, SNCAIP, SPARCL1, SPIN3, SPOCK2, SSBP3, STXBP5L, SYP, SYT2, TACC2, TAGLN3, TCF19, TEKT2, TESC, TEX15, TFDP2, THSD7A, TIPE1, TLE2, TMEM178A, TMEM179, TMT1A, TNS1,
TP53I11, TP73, TPPP, TRDJ2, TRIM62, TRMT9B, TXNIP, UNC13C, UNC5C, UNC5D, USP49, VN1R108P, VXN, WDR27, WDR49, WHAMMP2, WIPF1, ZBED6, ZDHHC11B, ZHX3, ZNF284, ZNF37BP, ZNF575, ZNF708, ZNF8

Down-regulated or lower (250):
ADAMTS1, MRC2, SLC30A3, COL6A3, RDH5, TMEM187, SLC39A1, ADAM9, GJB2, MAN2A1, C7orf57, PLA2G15, ANXA2, DOLK, HLA-E, FTH1P10, HEY1, SLC47A2, SLC12A7, CX3CL1, SERPINH1, OLFML2A, TUBB6, M6PR, TMEM43,
AQP1, KANK3, AMIGO2, HPCAL1, PLA2G3, APOLD1, RCAN1, SLC2A6, PTPRE, ZFYVE27, SERPINE2, FAF2, ADAM17, SLC7A11, SMG8, SLC1A1, SCD5, INO80C, ACTG1, NPS, GPAT3, TRPM8, KLF6, HEXB, KRT75,
PRNP, ELOVL1, SRPX, C3orf80, NOMO1, DNASE2, APOE, LOXL2, CHST1, POMT1, SQOR, COL18A1, FLRT3, RASD1, EVA1A, SLC2A1, TMED9, ATP1A1, NDRG1, TOR1B, DAPK1, QSOX1, ADPGK, ITGB3, ERP29,
GPRC5A, CADPS, HBEGF, GLDC, CTD-3138B18.4, MMP11, MET, AIFM2, ALAS1, GAP43, EPHX1, SLC38A1, LRRC8D, CERS5, NAV3, EXD2, ELL2, ITGA2, EGFR, PHLDA2, SLC61A1, CMKLR1, WNT7B, KIAA0040, GLB1,
BIRC3, MICA, NRCAM, COL6A1, ISG20, FCRLA, GSDME, RNF215, CTSD, ITGA3, COL5A3, RP11-443P15.2, RCN1, IGSF8, HMOX1, GDF15, ITGAX, TMED1, L1CAM, SVIL, CTSB, QPCTL, LRRC8E, CYBRD1, GPNMB,
AKAP6, SLC7A2, IER3, MANBA, CD44, DDOST, CTSV, ZFAND3, TTC13, ITPR3, TMEM255B, TM4SF19, TACC1, SPOCK1, CRISPLD2, NRP2, NRP1, LCP1, NTN1, SYNJ2, LIF, FHL2, C2CD4A, LRIG1, SPCS2P4,
CD22, CERCAM, CASP8, FKBP2, ITGA5, KITLG, SPSB1, RTN4, ICOSLG, CTSL, ENKUR, ERRFI1, BCAP31, PSAP, CH507-9B2.1, MUL1, STEAP3, MFGE8, NEU1, HEXA, TRAF1, CDC42EP3, SLC67A1, SQSTM1, CD151,
COL6A2, PTGDS, GBA1, LA16C-306E5.2, AKR1B10, SLC3A2, QSOX2, ACP7, LMAN2, EBF1, ICAM1, PLOD1, GFPT2, DGAT2L6, FTH1, YWHAZ, GPC1, PPIC, PMP22, PIGO, FN1, TNFRSF1A, SH3BGRL3, TNFRSF10B, ATP8A2,
CTSA, IGFBP3, GPR68, DPY19L1, TP53I3, POLD4, BSCL2, TDRD7, SDC4, GRN, SACK1G, PMP2, THBS1, TNFRSF12A, FETUB, SELENOS, FERMT3, GLMP, TGM2, ARPC1B, AGPAT5, PLOD3, SAT1, ARSA, TMT1B,
PDLIM4, FRMD4B, CPPED1, ANGPT2, DADB-127H9.10, SLC22A4, CD68, APBA1, ADGRE5, TMEM245, TMEM87A, VPS13C, TTYH1, PERP, FGFBP3, RASGRP1, CLDN4, PGM5, ALDH3B1, OSBPL3, UPP1, ABCC2, GALNT4, CLCF1, TSPAN5
